Organism: Homo sapiens
Source: Harmonizome dataset CMAP Signatures of Differentially Expressed Genes for Small Molecules
Set type: small molecule perturbation
Association: gene-small molecule associations by differential expression of gene following small molecule perturbation
Measurement: gene expression by microarray

Increased expression (99):
ABCC2, ACAA2, ACVR1B, ADAM12, ADGRE3, AFF3, ALDH4A1, AOC2, AP1S1, AP4S1, APLP2, CALML3, CASP2, CCDC57, CLEC2D, CLIC5, CMAHP, CNNM4, COL17A1, COL1A1, CREM, CSF1, CSNK1G1, DCT, DOC2A,
DOCK1, EDRF1, ERAP1, FAIM2, FBXL7, FCAR, FCMR, FHL2, GK, GNA11, GNA13, GRIN1, GSN, GTF2I, H4C5, HCN4, HOXA1, KCNJ5, KHDRBS2, LILRA1, LILRA6, MBD2, MET, MFAP3, MMP14,
MMP25, MOBP, MRPS12, MRPS18C, NCKAP1L, NF2, NOX1, NYX, OMD, OSBPL10, PAX7, PCK1, PCM1, PCSK6, PDE4C, PDE4D, PDE4DIP, PRB3, PTGS1, PTPRA, PYGB, PYHIN1, RAB11B, RAB6A, RAC3,
RHOD, RNF6, RUNDC3B, SEC61A2, SEMA4F, SH3GLB2, SIGLEC7, SLC16A3, SLC22A17, SORBS3, SRC, STOML1, SUGP1, SULT4A1, SYCP2, TAF6L, TRGV5, UBTF, UBXN1, UTP18, VWA1, ZNF174, ZNF205, ZNF675

Decreased expression (96):
- ACVR2B (activin A receptor type 2B)
- AHDC1 (AT-hook DNA binding motif containing 1)
- ARL15 (ARF like GTPase 15)
- AXIN1 (axin 1)
- BBOF1 (basal body orientation factor 1)
- BTBD18 (BTB domain containing 18)
- C11orf68 (chromosome 11 open reading frame 68)
- C14orf93 (chromosome 14 open reading frame 93)
- C5 (complement C5)
- CA5BP1 (carbonic anhydrase 5B pseudogene 1)
- CAMKMT (calmodulin-lysine N-methyltransferase)
- CDCP1 (CUB domain containing protein 1)
- CEP170B (centrosomal protein 170B)
- CHRNA5 (cholinergic receptor nicotinic alpha 5 subunit)
- CPSF7 (cleavage and polyadenylation specific factor 7)
- CRISPLD2 (cysteine rich secretory protein LCCL domain containing 2)
- DGAT1 (diacylglycerol O-acyltransferase 1)
- DOCK4 (dedicator of cytokinesis 4)
- DOK3 (docking protein 3)
- DPEP2 (dipeptidase 2)
- ERAP2 (endoplasmic reticulum aminopeptidase 2)
- ERN2 (endoplasmic reticulum to nucleus signaling 2)
- FEM1C (fem-1 homolog C)
- FGL1 (fibrinogen like 1)
- GABRA2 (gamma-aminobutyric acid type A receptor subunit alpha2)
- GGTLC1 (gamma-glutamyltransferase light chain 1)
- GINS4 (GINS complex subunit 4)
- GJA8 (gap junction protein alpha 8)
- GLCE (glucuronic acid epimerase)
- GNL1 (G protein nucleolar 1)
- GNRH1 (gonadotropin releasing hormone 1)
- GUSBP3 (GUSB pseudogene 3)
- HCAR3 (hydroxycarboxylic acid receptor 3)
- HECTD3 (HECT domain E3 ubiquitin protein ligase 3)
- HERC3 (HECT and RLD domain containing E3 ubiquitin protein ligase 3)
- HERC6 (HECT and RLD domain containing E3 ubiquitin protein ligase family member 6)
- HLA-DMA (major histocompatibility complex, class II, DM alpha)
- HP (haptoglobin)
- HS1BP3 (HCLS1 binding protein 3)
- HYAL2 (hyaluronidase 2)
- IFI6 (interferon alpha inducible protein 6)
- IFT70A (intraflagellar transport 70A)
- IMPDH1 (inosine monophosphate dehydrogenase 1)
- INF2 (inverted formin 2)
- INPP5A (inositol polyphosphate-5-phosphatase A)
- KIAA0319L (KIAA0319 like)
- KLHL21 (kelch like family member 21)
- LDB1 (LIM domain binding 1)
- LIMD2 (LIM domain containing 2)
- LRCH1 (leucine rich repeats and calponin homology domain containing 1)
- LRRC37A2 (leucine rich repeat containing 37 member A2)
- LRRC37A3 (leucine rich repeat containing 37 member A3)
- MAP1S (microtubule associated protein 1S)
- MAP3K8 (mitogen-activated protein kinase kinase kinase 8)
- MCTP2 (multiple C2 and transmembrane domain containing 2)
- MED15 (mediator complex subunit 15)
- MEGF8 (multiple EGF like domains 8)
- MIR22HG (MIR22 host gene)
- MX2 (MX dynamin like GTPase 2)
- NABP2 (nucleic acid binding protein 2)
- NAT9 (N-acetyltransferase 9)
- NIPAL2 (NIPA like domain containing 2)
- OVGP1 (oviductal glycoprotein 1)
- PARP16 (poly(ADP-ribose) polymerase family member 16)
- PCYT2 (phosphate cytidylyltransferase 2, ethanolamine)
- PELP1 (proline, glutamate and leucine rich protein 1)
- PGGT1B (protein geranylgeranyltransferase type I subunit beta)
- PIP5K1C (phosphatidylinositol-4-phosphate 5-kinase type 1 gamma)
- PITX2 (paired like homeodomain 2)
- POM121L2 (POM121 transmembrane nucleoporin like 2)
- PTDSS2 (phosphatidylserine synthase 2)
- RAB33B (RAB33B, member RAS oncogene family)
- SCG5 (secretogranin V)
- SEC31B (SEC31 homolog B, COPII component)
- SH2D4A (SH2 domain containing 4A)
- SMARCD3 (SWI/SNF related BAF chromatin remodeling complex subunit D3)
- SMYD5 (SMYD family member 5)
- SNAPC2 (small nuclear RNA activating complex polypeptide 2)
- SPACA9 (sperm acrosome associated 9)
- SPR (sepiapterin reductase)
- STX11 (syntaxin 11)
- SUOX (sulfite oxidase)
- TAF1B (TATA-box binding protein associated factor, RNA polymerase I subunit B)
- TEDC2 (tubulin epsilon and delta complex 2)
- THBS3 (thrombospondin 3)
- TIMP2 (TIMP metallopeptidase inhibitor 2)
- TINF2 (TERF1 interacting nuclear factor 2)
- TMEM184B (transmembrane protein 184B)
- TSPAN32 (tetraspanin 32)
- TSPYL2 (TSPY like 2)
- VASH1 (vasohibin 1)
- XAB2 (XPA binding protein 2)
- ZC3H3 (zinc finger CCCH-type containing 3)
- ZNF354A (zinc finger protein 354A)
- ZNF493 (zinc finger protein 493)
- ZNF747 (zinc finger protein 747)

Set: velnacrine-2430
